# GSE26978 Men1flf-Rbp2flfRIP Mm Chip Islets

Organism: Homo sapiens
Source: Enrichr library Diabetes Perturbations GEO 2022
Set type: genes differentially expressed in disease samples or models against controls
Resource: https://appyters.maayanlab.cloud/#/Gene_Expression_T2D_Signatures

Down-regulated or lower (185):
AAK1, ABCD2, ALG10B, ALOXE3, AP1S2, ARHGAP5, ARPP19, ARSB, ATP13A3, ATP6AP2, ATXN1, B3GALT5, BIVM, BRIX1, C1GALT1, C1GALT1C1, CACNA2D1, CCNC, CD63, CD72, CDHR1, CETN3, CHIC1, CKS2, CLIP4,
CNOT8, COPS5, COX7A2L, CPNE4, CREG1, CSTB, DDX3X, DEFB1, DGKB, DNAJB9, DNAJC13, EI24, EIF2A, EIF5A, ELMOD1, ELOVL6, EMC7, ERH, ERICH6, F13A1, FADS1, FAM171B, FDPS, FEZ1, FFAR3,
FUNDC2, FXYD6, GABARAPL2, GABRA4, GATM, GBE1, GJD2, GLRA1, GPR155, GPR179, GSTK1, GSTM5, GTF3C2, HAUS2, HMGB1, HMGCS1, HSPA8, HSPD1, IDI1, IFT70B, IGF2, IKZF5, INSR, JOSD1, KANSL1,
KCNH5, KCNIP3, KDM7A, KLHL32, KPNA2, KRAS, LAMTOR3, LGI1, LTN1, LY96, MARCKS, MEIG1, METTL4, MICU3, MPHOSPH6, MRPL50, MRS2, MSLN, MSMO1, MYADM, NDN, NDUFC1, NNAT, NSDHL, PCDHAC2,
PCNP, PCP4, PCSK9, PDXP, PFN2, PHC3, PIGP, PLA2G2F, PNPLA8, PPP3R1, PRDX2, PRKAR2B, PSMA2, PTEN, PTPRS, QSER1, RBP7, RFESD, RFK, RIT2, RNF128, RNF146, RTN3, S100A1, SAP18,
SCGN, SCN9A, SERPINA7, SH3PXD2A, SIGMAR1, SLC35A5, SLC35B4, SLC38A6, SLC40A1, SLC44A1, SLC4A10, SLC8A1, SLITRK1, SLITRK6, SNRPB2, SPC25, SPON2, SRD5A3, SRSF10, SRSF3, ST8SIA1, STOX2, STRBP, STXBP4, SUMF1,
SUMO1, SUOX, SYNJ2BP-COX16, TAF9, TAOK1, TCEAL6, TFRC, TIMM21, TIMM23, TIMM8B, TM2D1, TMCO1, TMEM106B, TMEM255A, TMTC3, TMX1, TRAPPC2, TRAPPC6B, TRPC4, TTC39B, TTC9, TTLL7, UBE2V2, UBL5, UQCRB,
USP51, VMA12, VMA22, VPS50, VSNL1, VSTM2A, YIPF6, ZBTB20, ZCCHC12, ZFP62

Study: GSE26978
